BG-STK33-55
Homo sapiens, Enrichr library LINCS L1000 Chem Pert Consensus Sigs

Set type: genes differentially expressed after treatment with a drug or compound
Resource: https://maayanlab.cloud/sigcom-lincs/#/Download

Up-regulated or higher (246):
ZNF106, KRT13, GNL3, CENPF, YRDC, CPOX, PPM1H, GMNN, KLK3, MET, NPY1R, TSPYL1, CHSY1, TOMM20, KRT6A, EMC2, SMS, MYB, DLD, RDH11, SLC1A1, CDK2, GRIA2, TRIM32, TMEM255A,
SGK1, MNS1, M6PR, TRIM22, ZFAND1, CENPU, COL21A1, CDK7, KANK1, PTK2, SLC39A6, DTL, ABCE1, COL15A1, TACSTD2, EIF5B, MED21, GAD1, DEPTOR, RPL36AL, DNAJB1, FYB1, MYH10, TOP2A, CANX,
ADCY1, HSPA4, BCLAF1, RFC3, ACTR2, RBM15B, RRM2, IARS2, GULP1, MAGEA6, RPRD1A, HOXC6, CCP110, AEBP1, PSMD12, UBE3C, LIPT1, SNAPC5, TVP23B, LEF1, NT5E, CSTA, CYCS, SMC2, ANXA1,
SORD, SPAG1, TBC1D9, TNFSF10, IDH3A, EIF4B, ZBTB18, ESRP1, ADM, KIF2A, CMPK1, PRPF4, NR2F2, RSAD1, CRKL, STIMATE, PIP5K1B, CDK4, RAD23B, CACNA1D, TIMM9, UXS1, CDH1, PLAAT4, SELL,
RPA1, CCDC91, NMI, TPD52L1, HOMER2, MSH6, LTF, PTGER3, AMD1, ATRN, PRAME, TWF1, SNAP23, CWH43, NCK1, ALDH1A1, CALD1, SORBS2, PIEZO1, SLC7A1, MPZL2, SPTSSA, PLAT, AQP3, POLR2K,
STOM, UBE2A, PCLO, RAB25, WNT5A, SCNN1A, DDX21, UCHL5, THUMPD1, TCN1, LGR5, PRC1, TBC1D4, SMC1A, IMP3, TRAM1, NNT, NAV3, TMEM123, PBK, CCNG1, VAMP7, METAP2, MAGEA3, INSIG1,
RAI14, QPCT, MBNL1, SRSF1, USP1, NOL8, SLC25A46, SERP1, EPB41L2, XBP1, LY75, ITGB3BP, CYP1B1, KRT15, MSMB, NUSAP1, DNAJA1, XPO7, S100A7, CCNB2, CADPS2, FAM120A, ADI1, GALNT7, WFDC2,
SFRP1, SERINC5, RAB11A, TRIM2, IGFBP5, SLC19A2, RSL24D1, PTDSS1, NEK2, CDK6, XPOT, SMARCA2, POLE3, LUM, CIAO3, DCTD, SDHAF3, PDE4B, AIDA, RRP1B, RHCG, CLPX, AHNAK, TSPYL5, GRB14,
BET1, RAD51AP1, HOXB7, G3BP1, IL13RA1, HOXB6, HMGB2, ME2, RANBP2, EEF1E1, GDF15, NME4, CRYZ, CLINT1, SLC25A4, CTPS1, SH3YL1, PLCB1, ATG3, ELP1, ARL6IP5, RALB, BCL2, MRPS30, ISCA1,
GPD1L, CCDC47, CDK14, EGR3, GREM1, ANP32E, PTPN3, KLK2, FASTKD5, MAD2L1, PREPL, CNOT8, CAST, INTS13, PCLAF, ITGA4, PSAT1, SACM1L, VLDLR, CAV2, ITK

Down-regulated or lower (244):
EIF1AY, HAMP, MT1X, IFI44L, TUBB2A, ENTPD1, CTSD, ATP8B1, SPINK1, VPS72, NPIPB3, MT1E, DPYSL2, AKR1C2, ADIRF, TPSAB1, NOTCH1, S100P, PTBP2, MT1H, AREG, CLGN, ZNF423, MMP19, CCDC69,
PIGG, RNASE1, TENT4A, LST1, CPT1A, GPX3, SELENOP, ALCAM, PJA1, IFIT1, PRR11, ENPP1, CLC, SLC75A1, HMOX1, MUC5AC, SPOCK2, IFIT2, NNAT, TM4SF4, ACAA2, SUPV3L1, RCN3, TUBB2B, ALOX15B,
LAP3, MEST, BCL3, ZNF721, ALDOA, CLDN5, IRF7, ECHDC3, CHRDL1, CD70, ZNF224, KLF7, HAUS2, ZNF91, ABCC3, NFKBIA, CD300A, RRAGD, NDRG4, FUT8, CCRL2, F2RL1, PCK1, CADM1, KLK5,
MCOLN1, SNX6, CPNE3, TIMP3, CHIC2, SLC6A3, MMD, AUTS2, ICAM3, OAS1, PNPLA6, FKBP1B, STAB1, PLEKHM1, PLBD1, AMIGO2, TNNT1, MX2, PLIN1, VASP, TWIST1, RBP4, PLTP, PDLIM1, CLU,
AQP1, VASH1, ID1, PROCR, EHD2, HIF1A, FXYD6, INAVA, ASL, PTN, POLD4, TGFB3, VSIG4, TCF4, GSTZ1, LSP1, CPE, MT1G, GSTM3, EFNB2, STXBP2, MX1, SST, TLE4, MLC1,
CEACAM6, PGC, LPCAT1, ELN, IRF9, SGCB, KDM5D, DAPK1, LDOC1, GAL, SNX7, MRPS16, MN1, SCG5, TUBA1A, CHI3L1, MT1F, PCSK1N, TREM2, REX1BD, PLVAP, CDH17, SQSTM1, ISG15, TAOK1,
RPS6KB2, LOXL2, FEZ1, SLC38A1, IFIT3, SOWAHC, PXDN, CGA, HSD17B2, WSB1, SLC16A2, SCRG1, SFTPB, FABP4, VWF, PLA2G2A, ZNF611, NES, FN1, ZNF160, BMP2, CIDEC, PNMA2, RTN2, SYNM,
LYPD1, GPM6A, QSOX1, FPR1, CORO1A, HPCAL1, PAX6, BEX3, RRAGC, RABAC1, STX1A, ACOT9, IFI6, MARCO, CXCL13, LPL, PFKL, MT1HL1, CSF1, COMP, LGALS4, RAB11FIP1, NFATC3, PDZD2, COL2A1,
ZBTB20, OASL, ACKR3, HP, SHB, ACD, FRZB, UCHL1, AKR1C3, FBXW12, CXCR4, WASHC5, CTNND1, DCX, TSC22D3, CLEC3B, SLC12A2, PTGIS, IFI27, ATP9A, TPSB2, SLC26A3, NPTX2, AKR1C1, PGLS,
KLF6, REC8, DFFA, ATP6V1D, DMBT1, CRABP1, FABP5, DIP2A, NOTCH2NLA, RBP1, GOLGA8H, BIN1, RRBP1, EDN1, HLX, ID3, GATA6, PDGFA, FAH
